Organism: Homo sapiens
Source: Enrichr library SysMyo Muscle Gene Sets
Set type: genes differentially expressed in disease samples or models against controls
Resource: http://sys-myo.rhcloud.com/

Down-regulated or lower (84):
- ACSL3 (acyl-CoA synthetase long chain family member 3)
- ACTA2 (actin alpha 2, smooth muscle)
- ACTR3 (actin related protein 3)
- ADAM12 (ADAM metallopeptidase domain 12)
- ALCAM (activated leukocyte cell adhesion molecule)
- ANKRD13C-DT (ANKRD13C divergent transcript)
- ANP32A (acidic nuclear phosphoprotein 32 family member A)
- ARHGEF12 (Rho guanine nucleotide exchange factor 12)
- ASF1A (anti-silencing function 1A histone chaperone)
- B9D1 (B9 domain containing 1)
- BCKDHB (branched chain keto acid dehydrogenase E1 subunit beta)
- CAST (calpastatin)
- CCS (copper chaperone for superoxide dismutase)
- CD2AP (CD2 associated protein)
- CDK5 (cyclin dependent kinase 5)
- CHMP3 (charged multivesicular body protein 3)
- DAB2 (DAB adaptor protein 2)
- DOCK4 (dedicator of cytokinesis 4)
- DYRK4 (dual specificity tyrosine phosphorylation regulated kinase 4)
- FAM3C (FAM3 metabolism regulating signaling molecule C)
- FGF2 (fibroblast growth factor 2)
- FTH1 (ferritin heavy chain 1)
- GLRX (glutaredoxin)
- GNB1 (G protein subunit beta 1)
- GPATCH11 (G-patch domain containing 11)
- GREM1 (gremlin 1, DAN family BMP antagonist)
- HPGD (15-hydroxyprostaglandin dehydrogenase)
- HS2ST1 (heparan sulfate 2-O-sulfotransferase 1)
- IFI16 (interferon gamma inducible protein 16)
- IFI35 (interferon induced protein 35)
- IFI44 (interferon induced protein 44)
- IFIT1 (interferon induced protein with tetratricopeptide repeats 1)
- IFITM1 (interferon induced transmembrane protein 1)
- IQGAP1 (IQ motif containing GTPase activating protein 1)
- ISG15 (ISG15 ubiquitin like modifier)
- LAMP2 (lysosome associated membrane protein 2)
- LSM14A (LSM14A mRNA processing body assembly factor)
- MACROH2A1 (macroH2A.1 histone)
- MEGF9 (multiple EGF like domains 9)
- MFF (mitochondrial fission factor)
- MX1PAIP1
- NDUFA5 (NADH:ubiquinone oxidoreductase subunit A5)
- NDUFAF3 (NADH:ubiquinone oxidoreductase complex assembly factor 3)
- NECTIN3 (nectin cell adhesion molecule 3)
- OAS1 (2'-5'-oligoadenylate synthetase 1)
- PAQR6 (progestin and adipoQ receptor family member 6)
- PBX1 (PBX homeobox 1)
- PDGFD (platelet derived growth factor D)
- PGRMC2 (progesterone receptor membrane component 2)
- PLSCR1 (phospholipid scramblase 1)
- POLR2L (RNA polymerase II, I and III subunit L)
- PPP3CA (protein phosphatase 3 catalytic subunit alpha)
- PRAF2 (PRA1 domain family member 2)
- PSME3 (proteasome activator subunit 3)
- RAB2A (RAB2A, member RAS oncogene family)
- RAB31 (RAB31, member RAS oncogene family)
- RHOT1 (ras homolog family member T1)
- RIGI (RNA sensor RIG-I)
- RPL15 (ribosomal protein L15)
- RRAS (RAS related)
- SEL1L3 (SEL1L family member 3)
- SERP1 (stress associated endoplasmic reticulum protein 1)
- SERPINE1 (serpin family E member 1)
- SHANK2 (SH3 and multiple ankyrin repeat domains 2)
- SLC18A2 (solute carrier family 18 member A2)
- SMARCE1 (SWI/SNF related BAF chromatin remodeling complex subunit E1)
- SNAI1 (snail family transcriptional repressor 1)
- SP100 (SP100 nuclear body protein)
- SQSTM1 (sequestosome 1)
- STAT1 (signal transducer and activator of transcription 1)
- STX12 (syntaxin 12)
- SYT1 (synaptotagmin 1)
- TAX1BP3 (Tax1 binding protein 3)
- TBC1D5 (TBC1 domain family member 5)
- TFPI (tissue factor pathway inhibitor)
- TMED10 (transmembrane p24 trafficking protein 10)
- TNFSF10 (TNF superfamily member 10)
- TP53 (tumor protein p53)
- TRIM22 (tripartite motif containing 22)
- TSPAN31 (tetraspanin 31)
- UCP2 (uncoupling protein 2)
- USP9X (ubiquitin specific peptidase 9 X-linked)
- WWTR1 (WW domain containing transcription regulator 1)
- YWHAZ (tyrosine 3-monooxygenase/tryptophan 5-monooxygenase activation protein zeta)

Set: MGS94 Human LungCarcinomaCells AlaExpansionInOverexpressedPabpn1 v MockInfected PMID 15755682
Study: PMID:15755682
